Set: CPC014 MCF7 6H-hts 12526-10.0
Species: Homo sapiens
Database: Enrichr library LINCS L1000 Chem Pert
Set type: genes differentially expressed after treatment with a drug or compound
Resource: https://clue.io/

Up-regulated or higher (43):
- ABI2 (abl interactor 2)
- ADARB1 (adenosine deaminase RNA specific B1)
- ADH5 (alcohol dehydrogenase 5 (class III), chi polypeptide)
- ALG12 (ALG12 alpha-1,6-mannosyltransferase)
- APOBEC3A (apolipoprotein B mRNA editing enzyme catalytic subunit 3A)
- ARHGAP33 (Rho GTPase activating protein 33)
- ARID5B (AT-rich interaction domain 5B)
- BHLHE40 (basic helix-loop-helix family member e40)
- BTN3A2 (butyrophilin subfamily 3 member A2)
- CAPN10 (calpain 10)
- CARMIL1 (capping protein regulator and myosin 1 linker 1)
- CDC42EP4 (CDC42 effector protein 4)
- CEP164 (centrosomal protein 164)
- CHD4 (chromodomain helicase DNA binding protein 4)
- COL4A3 (collagen type IV alpha 3 chain)
- COLGALT2 (collagen beta(1-O)galactosyltransferase 2)
- CR2 (complement C3d receptor 2)
- CYP1A2 (cytochrome P450 family 1 subfamily A member 2)
- EDA (ectodysplasin A)
- EDA2R (ectodysplasin A2 receptor)
- EID1 (EP300 interacting inhibitor of differentiation 1)
- GADD45B (growth arrest and DNA damage inducible beta)
- HBB (hemoglobin subunit beta)
- IGF2R (insulin like growth factor 2 receptor)
- IGFALS (insulin like growth factor binding protein acid labile subunit)
- KIF22 (kinesin family member 22)
- NOTCH1 (notch receptor 1)
- NPEPL1 (aminopeptidase like 1)
- PDE4DIP (phosphodiesterase 4D interacting protein)
- PHC1 (polyhomeotic homolog 1)
- PKLR (pyruvate kinase L/R)
- PROS1 (protein S)
- PTPN12 (protein tyrosine phosphatase non-receptor type 12)
- PXMP2 (peroxisomal membrane protein 2)
- REEP4 (receptor accessory protein 4)
- RPA1 (replication protein A1)
- SNX6 (sorting nexin 6)
- SOX11 (SRY-box transcription factor 11)
- TRIM13 (tripartite motif containing 13)
- WNT7A (Wnt family member 7A)
- WSB2 (WD repeat and SOCS box containing 2)
- ZNF839 (zinc finger protein 839)
- ZNRF4 (zinc and ring finger 4)

Down-regulated or lower (15):
ALDOC, ANGPTL2, ANKRD12, BCAT1, CD33, CD3G, CD81, EP300, ITGB3BP, NOSIP, POLD4, SLC25A16, ZSCAN18, ZSCAN2, ZSCAN5A
